# CPC004 VCAP 6H-cgp 57380-10.0

Organism: Homo sapiens
Source: Enrichr library LINCS L1000 Chem Pert
Set type: genes differentially expressed after treatment with a drug or compound
Resource: https://clue.io/

Up-regulated or higher (23):
CDC14B, CLEC1B, ADD3, DUSP7, ALDOA, PPARG, DAG1, NAV2, BCAT1, CHML, HHLA1, PGRMC1, CCNC, ZWILCH, CDC14A, ALDH9A1, DCTN1, LCOR, PLP2, C8A, EGFR, ZXDC, ABHD2

Down-regulated or lower (31):
- ADD3 (adducin 3)
- APBA1 (amyloid beta precursor protein binding family A member 1)
- APEH (acylaminoacyl-peptide hydrolase)
- ARFGAP1 (ARF GTPase activating protein 1)
- ASAH1 (N-acylsphingosine amidohydrolase 1)
- ATP6V0E1 (ATPase H+ transporting V0 subunit e1)
- CD7 (CD7 molecule)
- CDK10 (cyclin dependent kinase 10)
- COCH (cochlin)
- CTSL (cathepsin L)
- CXCR1 (C-X-C motif chemokine receptor 1)
- CYP2A7 (cytochrome P450 family 2 subfamily A member 7)
- DDX31 (DEAD-box helicase 31)
- ECEL1 (endothelin converting enzyme like 1)
- GABRA6 (gamma-aminobutyric acid type A receptor subunit alpha6)
- GAR1 (GAR1 ribonucleoprotein)
- HCG4B (HLA complex group 4B)
- HNRNPH2 (heterogeneous nuclear ribonucleoprotein H2)
- HSPH1 (heat shock protein family H (Hsp110) member 1)
- MELK (maternal embryonic leucine zipper kinase)
- MTMR7 (myotubularin related protein 7)
- NPEPL1 (aminopeptidase like 1)
- PKLR (pyruvate kinase L/R)
- POLD4 (DNA polymerase delta 4, accessory subunit)
- PWP1 (PWP1 homolog, endonuclein)
- REEP4 (receptor accessory protein 4)
- RELB (RELB proto-oncogene, NF-kB subunit)
- SKP1 (S-phase kinase associated protein 1)
- TALDO1 (transaldolase 1)
- TANC2 (tetratricopeptide repeat, ankyrin repeat and coiled-coil containing 2)
- TMEM97 (transmembrane protein 97)
